Gene set: Sivelestat (sodium tetrahydrate)_NCI-H596
Species: Homo sapiens
Database: Harmonizome dataset Tahoe Therapeutics Tahoe 100M Perturbation Atlas
Description: Sivelestat (sodium tetrahydrate) perturbation in NCI-H596 cell line (Tahoe Therapeutics)
Set type: drug perturbation
Association: gene-drug perturbation associations by differential expression of gene following drug perturbation
Measurement: gene expression by RNA-seq

Increased expression (100):
- VMP1 (vacuole membrane protein 1)
- PDE10A (phosphodiesterase 10A)
- FN1 (fibronectin 1)
- NALF1 (NALCN channel auxiliary factor 1)
- HSP90B1 (heat shock protein 90 beta family member 1)
- SBF2 (SET binding factor 2)
- NAV2 (neuron navigator 2)
- DSCAM (DS cell adhesion molecule)
- SMURF2 (SMAD specific E3 ubiquitin protein ligase 2)
- HELZ (helicase with zinc finger)
- NKD1 (NKD inhibitor of Wnt signaling pathway 1)
- MMAB (metabolism of cobalamin associated B)
- EEF2 (eukaryotic translation elongation factor 2)
- SMYD3 (SET and MYND domain containing 3)
- FNDC3B (fibronectin type III domain containing 3B)
- MATR3 (matrin 3)
- NCOA3 (nuclear receptor coactivator 3)
- DST (dystonin)
- NCOR1 (nuclear receptor corepressor 1)
- FTH1 (ferritin heavy chain 1)
- ENO1 (enolase 1)
- INHBA (inhibin subunit beta A)
- POLR2A (RNA polymerase II subunit A)
- MMP1 (matrix metallopeptidase 1)
- KMT2C (lysine methyltransferase 2C)
- SPTBN1 (spectrin beta, non-erythrocytic 1)
- COL6A3 (collagen type VI alpha 3 chain)
- GMDS (GDP-mannose 4,6-dehydratase)
- MED13L (mediator complex subunit 13L)
- CEMIP (cell migration inducing hyaluronidase 1)
- TEAD1 (TEA domain transcription factor 1)
- HNRNPA2B1 (heterogeneous nuclear ribonucleoprotein A2/B1)
- ITGB1 (integrin subunit beta 1)
- ANKRD28 (ankyrin repeat domain 28)
- HSP90AB1 (heat shock protein 90 alpha family class B member 1)
- MAP4 (microtubule associated protein 4)
- SLC38A2 (solute carrier family 38 member 2)
- TRIO (trio Rho guanine nucleotide exchange factor)
- GRB10 (growth factor receptor bound protein 10)
- TXNRD1 (thioredoxin reductase 1)
- ADAM10 (ADAM metallopeptidase domain 10)
- TNPO1 (transportin 1)
- RORA (RAR related orphan receptor A)
- GARS1 (glycyl-tRNA synthetase 1)
- PRRC2B (proline rich coiled-coil 2B)
- HIVEP2 (HIVEP zinc finger 2)
- RBM39 (RNA binding motif protein 39)
- FNDC3A (fibronectin type III domain containing 3A)
- HUWE1 (HECT, UBA and WWE domain containing E3 ubiquitin protein ligase 1)
- PPFIBP1 (PPFIB scaffold protein 1)
- PKM (pyruvate kinase M1/2)
- TIMP1 (TIMP metallopeptidase inhibitor 1)
- FMNL2 (formin like 2)
- PDIA6 (protein disulfide isomerase family A member 6)
- PHLDA1 (pleckstrin homology like domain family A member 1)
- MAML2 (mastermind like transcriptional coactivator 2)
- ROBO1 (roundabout guidance receptor 1)
- PRRC2C (proline rich coiled-coil 2C)
- CRIM1 (cysteine rich transmembrane BMP regulator 1)
- APP (amyloid beta precursor protein)
- UBR5 (ubiquitin protein ligase E3 component n-recognin 5)
- ADAMTS6 (ADAM metallopeptidase with thrombospondin type 1 motif 6)
- IMMP2L (inner mitochondrial membrane peptidase subunit 2)
- PLOD2 (procollagen-lysine,2-oxoglutarate 5-dioxygenase 2)
- B2M (beta-2-microglobulin)
- BBX (BBX high mobility group box domain containing)
- NAP1L1 (nucleosome assembly protein 1 like 1)
- SLC38A1 (solute carrier family 38 member 1)
- PHF14 (PHD finger protein 14)
- AKT3 (AKT serine/threonine kinase 3)
- EHBP1 (EH domain binding protein 1)
- HNRNPH1 (heterogeneous nuclear ribonucleoprotein H1)
- ZNF609 (zinc finger protein 609)
- SCD (stearoyl-CoA desaturase)
- MAML3 (mastermind like transcriptional coactivator 3)
- MYCBP2 (MYC binding protein 2)
- ASPH (aspartate beta-hydroxylase)
- AHNAK (AHNAK nucleoprotein)
- DDX46 (DEAD-box helicase 46)
- RPL13A (ribosomal protein L13a)
- ADNP (activity dependent neuroprotector homeobox)
- RASA2 (RAS p21 protein activator 2)
- HSPA5 (heat shock protein family A (Hsp70) member 5)
- CNKSR3 (CNKSR family member 3)
- ZFAND3 (zinc finger AN1-type containing 3)
- HLA-A (major histocompatibility complex, class I, A)
- TBC1D22A (TBC1 domain family member 22A)
- FAT1 (FAT atypical cadherin 1)
- LIMCH1 (LIM and calponin homology domains 1)
- HDAC4 (histone deacetylase 4)
- USP34 (ubiquitin specific peptidase 34)
- CDC42BPA (CDC42 binding protein kinase alpha)
- GPC6 (glypican 6)
- MKLN1 (muskelin 1)
- IGFBP3 (insulin like growth factor binding protein 3)
- ZNF292 (zinc finger protein 292)
- SMC5 (structural maintenance of chromosomes 5)
- ANKHD1 (ankyrin repeat and KH domain containing 1)
- ROCK2 (Rho associated coiled-coil containing protein kinase 2)
- BNIP3L (BCL2 interacting protein 3 like)

Decreased expression (100):
GAPDH, MYO1E, TPT1, TMSB10, LAMA4, ALCAM, ERC2, CD55, RPS13, RPL15, HMGA2, VIM, MAP4K4, GPRC5A, RPS19, ERRFI1, FHIT, AREG, LMO7, EPS8, EIF1, NAMPT, ZSWIM6, SLTM, ERO1A,
LRRFIP1, DOCK4, GBE1, SEMA3A, RPL34, LAMB3, TCF7L2, SNX25, HDAC9, P4HA1, CDK13, MPRIP, RPL12, CD44, EGR1, RPL23, TM9SF3, HDLBP, VCL, COL5A1, RPS4X, ARHGAP26, CHD9, FNIP1, PRKCA,
PTMA, ITCH, CDH13, DLG1, RPS3, PARD3, RPL30, RPS25, RPS8, KCNMA1, RAB1A, OLA1, SENP6, EIF3A, RPS24, GFPT1, GOLGA4, DNAJC5, PMEPA1, RCOR1, PLCB1, PTEN, FRMD5, TANC2, S100A10,
TPM4, S100A6, ATXN1, CANX, SND1, CDKAL1, TJP1, RPS6, YAP1, MON2, SPAG9, RPL32, DOCK5, ROBO2, MACF1, AFF1, FLNB, HSPA9, TRA2A, RRBP1, RPL37, MYOF, SIPA1L3, NDRG1, GCC2
